Organism: Homo sapiens
Source: Enrichr library RNAseq Automatic GEO Signatures Human
Set type: genes differentially expressed between conditions of a GEO RNA-seq study

Up-regulated or higher (250):
ABI3, AC004057.1, AC006978.6, AC079325.6, ACOT1, ACOT2, ACOX3, ACTR5, ADGRD1, AFG2B, AKIP1, ANAPC15, ANO5, ANXA2, ANXA5, APOBEC3C, APOBEC3G, ARPC5L, ASCL2, ATP1B3, ATP5F1EP2, ATP5MC3, ATPAF2, AURKA, BAK1,
BCKDHA, BCL7B, BLOC1S1, C11orf24, C14orf93, C19orf47, C1orf122, C1orf216, C1QB, C3, C8orf82, CALR, CASP7, CCDC28B, CCL4L2, CCL5, CCNE1, CCZ1B, CD1A, CDKN2A, CDKN2C, CEP55, CFAP298, CFL1, CHN2,
CHST12, CISD3, CLTA, COA6, COMMD1, COMMD9, COPS3, COX5B, CRELD2, CRLS1, CSRP1, CTD-2192J16.22, CTD-2576F9.1, CYB561D2, CYC1, DNAJC1, DNAJC17, DNLZ, DPP3, DRAP1, DTD1, DTL, ECI1, EDEM2, EID2B,
EIF4A1P10, EIF4H, ELP6, EMBP1, EMC7, EOMES, ETV7, FABP5, FBP1, FBXO6, FDXR, FECH, FEN1, FPGS, FPR3, FXYD2, FZD1, GADD45GIP1, GATD3, GEMIN8, GINS2, GMDS, GOT1, GPR137B, GSTK1,
GSTO1, GSTZ1, GYG1, GZMA, GZMK, HARBI1, HAUS7, HAUS8, HCST, HLA-DQA2, HMGB1P5, IDH2, IDH3G, IFI27, IFI35, IFI6, IGFBP4, IGFBP7, IGHV1-3, IGHV4-4, IL9RP3, ISG15, ISY1, ITPA, ITPRIPL1,
JPH4, KRT73, KTI12, LAG3, LAP3, LENG9, LILRA3, LRRC47, LRRC59, LY6E, MANF, MCM4, MED27, MFN2, MIEN1, MPDU1, MPND, MRPL21, MRPL23, MRPL54, MRPS12, MRPS15, MT1X, MTCO2P12, MVD,
MXRA7, MYL5, NAGLU, NDUFA9, NDUFS2, NFKBIE, NINJ2, NKIRAS2, NOMO3, NUDT1, OAS1, OTUB1, OVCA2, P2RX4, PCK2, PCYT2, PDSS1, PES1, PGAP6, PID1, PMVK, POP4, PPIAP22, PQBP1, PRDX4,
PSMA5, PSMA6, PSMA7, PSMB10, PSMB2, PSMB6, PSMB7, PSMB8, PSMB9, PSME1, PSME2, PSME2P2, PTMS, PTRH1, RAB29, RBM3, RCC1, RGS9, RP11-295K3.1, RP11-329A14.1, RP11-64K7.1, RP11-889L3.4, RP4-539M6.19, RPS26, RTP4,
SAMD3, SAPCD2, SHLD1, SLAMF7, SLC1A3, SLC20A1, SLC25A11, SLC43A3, SNAPIN, SNF8, SNRPB, SRA1, ST3GAL5, SUMO3, SYNPO2L, TAPBPL, TIMM44, TMEM101, TMEM179B, TMEM208, TMEM231, TMPRSS3, TPGS2, TPM4, TPST2,
TRBV7-3, TRIM26, TRPM2, TSFM, TUBA1C, TXNL4A, TYMS, UAP1L1, ULK4, UPK3A, UQCRFS1, UQCRFS1P1, URM1, USP18, VAMP5, VCF1, VPS33B, WARS2, XPNPEP1, XXYLT1, YARS1, YJU2, ZCRB1, ZNF593, ZNRD2

Down-regulated or lower (250):
ABCA1, ABCA11P, ABCC2, AC093642.5, ACER2, ACVR2B, ADGRG6, AFDN, AGBL3, AHCTF1, ALDH7A1, ANKRD24, ANKRD36BP2, ANTXR2, AP000295.9, ARHGAP5, ARL10, ARMCX2, ATL1, ATOSA, B4GALNT4, B4GALT4, BCRP2, BMX, BNIPL,
BRD8, BTBD8, BTNL3, C1orf115, C2orf15, CAMK1D, CAMSAP2, CCDC122, CCDC125, CDKL5, CEP135, CEP152, CFL2, CH507-42P11.8, CHN1, CHURC1, CIPC, CLEC9A, CLNK, CNKSR1, CNN2P1, CNTNAP1, COL18A1, COL19A1, COL9A3,
CPA5, CREB1, CSGALNACT1, CTD-3092A11.1, CUL4B, CUZD1, DACH1, DCHS1, DDX11L1, DLL1, DNAH6, DPY19L2, DR1, DYNLT2B, EFHC2, ELF2, ELL3, EMC3-AS1, EPHA1, FAM153B, FAM167A, FAN1, FBXL4, FHDC1, GALNT8,
GDF7, GDPD1, GLMP, GPR157, GPRASP1, GPSM2, GRAPL, GRB10, GTF2H2, GTF2H2C, GTF2IP4, GYPE, H2AC18, H3C6, HEMK2, HLA-V, HLF, HOOK1, IFNAR1, IFT122, IGF1R, IGLV10-54, INPP5F, KANK1, KBTBD2,
KBTBD7, KCTD7, KDM3A, KDM5B, KRT8, LETM2, LILRB3, LOXHD1, LOXL2, LRRC37A17P, LRRC37BP1, LSM11, LZTS1, MAP2K4, MAP4K4, MOCS1, MTRNR2L3, MYOM1, NACA3P, NBPF26, NBPF3, NOL4L, NRDE2, NUFIP2, NUP153,
OSBPL1A, OSGEPL1, OTUD3, OTX1, PADI2, PAQR6, PAWR, PCSK5, PDCD6IPP2, PDXDC2P, PDZD8, PEG10, PFN2, PHC1P1, PHLPP1, PKHD1L1, PLAG1, PLCE1, PLD6, PLEKHG5, PLXNA4, PPIEL, PPP1R12B, PPP1R9A, PRG4,
PRUNE1, PSD3, PTPDC1, RAB3IP, RALBP1, RBAK, RECK, RGS5, RNF111, RNF115, RNF212, ROBO1, RP11-124L9.2, RP11-1305N21.3, RP11-248C1.3, RP11-366M4.11, RP11-603J24.9, RP11-723O4.6, RP11-848G14.2, RP11-872D17.8, RPL13P12, RPS6KA2, SCAI, SCML2, SDHAP2,
SIAH1, SLC12A6, SLC16A10, SLC18A2, SLC22A23, SLC35D1, SLC39A10, SLC40A1, SLC7A11, SLC7A8, SPEG, SPIN3, SPP1, ST6GALNAC3, STARD5, STXBP4, STXBP5, SUPT20H, TBC1D9, TGFB3, TGM1, TLR10, TMED8, TMEM236, TMEM45B,
TMIE, TMTC3, TP53BP1, TPPP, TRBV5-5, TRIM2, TSGA10, TTC21B, TTC28, TTC34, TYW5, UBE4B, USP31, USP44, USP51, VWA7, WDR31, WDR47, WHAMMP2, WLS, ZBTB40, ZBTB46, ZC3H12B, ZCCHC14, ZNF10,
ZNF100, ZNF189, ZNF217, ZNF260, ZNF281, ZNF398, ZNF439, ZNF44, ZNF460, ZNF461, ZNF462, ZNF473, ZNF493, ZNF506, ZNF525, ZNF540, ZNF561, ZNF585A, ZNF605, ZNF619, ZNF630, ZNF662, ZNF711, ZNF826P, ZNF850

Gene list: Partially Exhausted Beneficial Teplizumab GSE85531 2
Study: GSE85531
